Organism: Homo sapiens
Source: Harmonizome dataset Tahoe Therapeutics Tahoe 100M Perturbation Atlas
Set type: drug perturbation
Association: gene-drug perturbation associations by differential expression of gene following drug perturbation
Measurement: gene expression by RNA-seq

Increased expression (100):
DST, MACF1, WWTR1, BCAR3, PSD3, CAPRIN2, RPL19, ZBTB38, FMNL2, VCL, ZSWIM6, NPAS2, ITGB1, TM4SF1, LOXL2, SPAG9, MYH9, CMIP, SCD, NCEH1, SMAD3, APLP2, ERRFI1, DSCAM, BIRC3,
RCOR1, TFPI, INTS6, CFLAR, HNRNPA2B1, HOMER1, SDCCAG8, PRELID2, SPTAN1, IGF2BP3, DYNC1H1, BNIP3L, ARHGAP5, SLC4A7, NEK10, TRIP12, EIF4G3, HSP90AB1, USP12, ERC1, SVIL, RUNX1, HSPA5, RAD51B, TXNRD1,
RAPH1, SLC20A1, AREG, MYOF, TRIO, RFFL, SYNE2, MBD5, MCL1, CAPN2, RERE, ZEB1, KDM4C, SOX9, MB21D2, IGF2BP2, UAP1, ADARB1, JMJD1C, HIVEP3, CTNNA1, RPS12, FNIP1, EMP1, AGAP1,
ASAP1, PDLIM5, WDR27, PLEC, GLS2, KDM4B, CSNK1A1, SFPQ, CEP250, PIEZO1, PYGB, SND1, TOP1, DNAJB6, HIVEP2, DIAPH1, SPTBN1, CAMTA1, HERC4, USP9X, HDLBP, NFAT5, HSPA8, EZR, SMURF2

Decreased expression (100):
- GAPDH (glyceraldehyde-3-phosphate dehydrogenase)
- POTEF (POTE ankyrin domain family member F)
- PTMA (prothymosin alpha)
- HLA-B (major histocompatibility complex, class I, B)
- IL1RAPL1 (interleukin 1 receptor accessory protein like 1)
- TMSB10 (thymosin beta 10)
- SEMA3A (semaphorin 3A)
- RPS6 (ribosomal protein S6)
- DLG1 (discs large MAGUK scaffold protein 1)
- FTH1 (ferritin heavy chain 1)
- RPL35A (ribosomal protein L35a)
- SERPINE1 (serpin family E member 1)
- ZMYND8 (zinc finger MYND-type containing 8)
- ACTG1 (actin gamma 1)
- NUCKS1 (nuclear casein kinase and cyclin dependent kinase substrate 1)
- WSB1 (WD repeat and SOCS box containing 1)
- FTL (ferritin light chain)
- KPNB1 (karyopherin subunit beta 1)
- GPRC5A (G protein-coupled receptor class C group 5 member A)
- VDAC1 (voltage dependent anion channel 1)
- KHDRBS1 (KH RNA binding domain containing, signal transduction associated 1)
- CD44 (CD44 molecule (IN blood group))
- SEMA3C (semaphorin 3C)
- TP63 (tumor protein p63)
- EGR1 (early growth response 1)
- PABPC1 (poly(A) binding protein cytoplasmic 1)
- NPEPPS (aminopeptidase puromycin sensitive)
- VIM (vimentin)
- PTPRF (protein tyrosine phosphatase receptor type F)
- SERPINA3 (serpin family A member 3)
- TNS3 (tensin 3)
- TAPBP (TAP binding protein)
- RPS19 (ribosomal protein S19)
- RPS13 (ribosomal protein S13)
- RIGI (RNA sensor RIG-I)
- B2M (beta-2-microglobulin)
- GNAS (GNAS complex locus)
- RBM25 (RNA binding motif protein 25)
- PRKRIP1 (PRKR interacting protein 1)
- ZNF148 (zinc finger protein 148)
- MT1E (metallothionein 1E)
- EEF2 (eukaryotic translation elongation factor 2)
- TOMM20 (translocase of outer mitochondrial membrane 20)
- ADAM10 (ADAM metallopeptidase domain 10)
- THOC2 (THO complex subunit 2)
- P4HA1 (prolyl 4-hydroxylase subunit alpha 1)
- S100A9 (S100 calcium binding protein A9)
- LDHA (lactate dehydrogenase A)
- ZFP36L1 (ZFP36 like 1 zinc finger CCCH-type)
- WASF2 (WASP family member 2)
- RASSF8 (Ras association domain family member 8)
- TMSB4X (thymosin beta 4 X-linked)
- PTK2 (protein tyrosine kinase 2)
- PFN1 (profilin 1)
- MATR3 (matrin 3)
- CANX (calnexin)
- EIF3M (eukaryotic translation initiation factor 3 subunit M)
- MAP3K2 (mitogen-activated protein kinase kinase kinase 2)
- EFNA5 (ephrin A5)
- IFIH1 (interferon induced with helicase C domain 1)
- RPL28 (ribosomal protein L28)
- TANC2 (tetratricopeptide repeat, ankyrin repeat and coiled-coil containing 2)
- ERO1A (endoplasmic reticulum oxidoreductase 1 alpha)
- CADM2 (cell adhesion molecule 2)
- MYADM (myeloid associated differentiation marker)
- FAF1 (Fas associated factor 1)
- IFITM1 (interferon induced transmembrane protein 1)
- CENPF (centromere protein F)
- SEPTIN7 (septin 7)
- PKM (pyruvate kinase M1/2)
- RPS21 (ribosomal protein S21)
- LOC112694756 (uncharaterized LOC112694756)
- RLF (RLF zinc finger)
- EIF2AK2 (eukaryotic translation initiation factor 2 alpha kinase 2)
- SRGAP1 (SLIT-ROBO Rho GTPase activating protein 1)
- RBMX (RNA binding motif protein X-linked)
- EPHA4 (EPH receptor A4)
- NIPSNAP2 (nipsnap homolog 2)
- MAP1LC3B (microtubule associated protein 1 light chain 3 beta)
- DPH6 (diphthamine biosynthesis 6)
- TTC28 (tetratricopeptide repeat domain 28)
- TNFRSF6B (TNF receptor superfamily member 6b)
- TMEM123 (transmembrane protein 123)
- ENO1 (enolase 1)
- RPL8 (ribosomal protein L8)
- TFDP2 (transcription factor Dp-2)
- RBPJ (recombination signal binding protein for immunoglobulin kappa J region)
- SLC25A6 (solute carrier family 25 member 6)
- HLA-A (major histocompatibility complex, class I, A)
- ZC3HAV1 (zinc finger CCCH-type containing, antiviral 1)
- HSPB1 (heat shock protein family B (small) member 1)
- NOP58 (NOP58 ribonucleoprotein)
- LY6E (lymphocyte antigen 6 family member E)
- ANKIB1 (ankyrin repeat and IBR domain containing 1)
- SEC24A (SEC24 homolog A, COPII component)
- ALDH7A1 (aldehyde dehydrogenase 7 family member A1)
- CNOT2 (CCR4-NOT transcription complex subunit 2)
- TCERG1 (transcription elongation regulator 1)
- TOP2A (DNA topoisomerase II alpha)
- ASTN2 (astrotactin 2)

Gene set: Tolcapone_MIA PaCa-2
Tolcapone perturbation in MIA PaCa-2 cell line (Tahoe Therapeutics)
